# BRD-A45498368_WYE-125132_HA1E_24_h_3.33_um

Organism: Homo sapiens
Source: Harmonizome dataset LINCS L1000 CMAP Signatures of Differentially Expressed Genes for Small Molecules
Set type: small molecule perturbation
Association: gene-small molecule associations by differential expression of gene following small molecule perturbation
Measurement: gene expression by L1000 assay

Increased expression (66):
H2AC25, RFNG, SWAP70, CHI3L1, ADIRF, POSTN, HSD17B2, ITGB4, CEP57, ADCY1, CXADR, EIF2S3, TMSB15A, ITPRID2, PGLS, ITPR3, 1060P11.3, ETHE1, CALML5, PLCB4, CRTC3, SYNE2, WDR19, AHNAK2, ATP9A,
ABCA1, ITGA6, DHRS3, PARP6, PTEN, GALC, NPEPL1, NOP53, GPX4, HES1, HMGA1, GAA, DYNC1H1, FARP1, SPRY2, SULF1, SLC25A6, TCF7L2, PCSK1, CAMLG, CDKN1A, PLPP2, GPM6B, C2CD5, SNHG32,
MMP3, OSBPL1A, LETMD1, ADGRG6, ANK3, TRIP6, CD44, FAR2, GRIA2, IMPDH2, DCLK1, IRS2, EIF3F, CIRBP, INSM1, MAFF

Decreased expression (114):
- HSPB8 (heat shock protein family B (small) member 8)
- SC5D (sterol-C5-desaturase)
- SLC2A6 (solute carrier family 2 member 6)
- EDEM1 (ER degradation enhancing alpha-mannosidase like protein 1)
- RGS2 (regulator of G protein signaling 2)
- CHST15 (carbohydrate sulfotransferase 15)
- ADI1 (acireductone dioxygenase 1)
- LRRC59 (leucine rich repeat containing 59)
- CRELD2 (CRELD disulfide isomerase 2)
- MT1E (metallothionein 1E)
- IGKC (immunoglobulin kappa constant)
- PFN2 (profilin 2)
- CAB39 (calcium binding protein 39)
- SLC16A3 (solute carrier family 16 member 3)
- ACAT2 (acetyl-CoA acetyltransferase 2)
- PYCR1 (pyrroline-5-carboxylate reductase 1)
- AMMECR1 (AMMECR nuclear protein 1)
- HMGCR (3-hydroxy-3-methylglutaryl-CoA reductase)
- FAM162A (family with sequence similarity 162 member A)
- LDLR (low density lipoprotein receptor)
- SLPI (secretory leukocyte peptidase inhibitor)
- CTSC (cathepsin C)
- BNIP3 (BCL2 interacting protein 3)
- MAGEA6 (MAGE family member A6)
- SEC24D (SEC24 homolog D, COPII component)
- GBE1 (1,4-alpha-glucan branching enzyme 1)
- NQO1 (NAD(P)H quinone dehydrogenase 1)
- SLC7A5 (solute carrier family 7 member 5)
- CA12 (carbonic anhydrase 12)
- SLC39A14 (solute carrier family 39 member 14)
- ME1 (malic enzyme 1)
- ASNS (asparagine synthetase (glutamine-hydrolyzing))
- QPRT (quinolinate phosphoribosyltransferase)
- BST2 (bone marrow stromal cell antigen 2)
- P4HA1 (prolyl 4-hydroxylase subunit alpha 1)
- DBI (diazepam binding inhibitor, acyl-CoA binding protein)
- HMGCS1 (3-hydroxy-3-methylglutaryl-CoA synthase 1)
- SLC2A1 (solute carrier family 2 member 1)
- BAMBI (BMP and activin membrane bound inhibitor)
- DHCR24 (24-dehydrocholesterol reductase)
- NAT1 (N-acetyltransferase 1)
- CD24 (CD24 molecule)
- S100A10 (S100 calcium binding protein A10)
- IGFBP5 (insulin like growth factor binding protein 5)
- MIR22HG (MIR22 host gene)
- MLLT11 (MLLT11 transcription factor 7 cofactor)
- SELENOT (selenoprotein T)
- KDELR3 (KDEL endoplasmic reticulum protein retention receptor 3)
- CYB5A (cytochrome b5 type A)
- TNNT1 (troponin T1, slow skeletal type)
- DHCR7 (7-dehydrocholesterol reductase)
- MGAT2 (alpha-1,6-mannosyl-glycoprotein 2-beta-N-acetylglucosaminyltransferase)
- FKBP11 (FKBP prolyl isomerase 11)
- ADGRG1 (adhesion G protein-coupled receptor G1)
- ALDOC (aldolase, fructose-bisphosphate C)
- SDC1 (syndecan 1)
- HYOU1 (hypoxia up-regulated 1)
- MS4A3 (membrane spanning 4-domains A3)
- THBS1 (thrombospondin 1)
- S100A8 (S100 calcium binding protein A8)
- SUSD4 (sushi domain containing 4)
- CCL2 (C-C motif chemokine ligand 2)
- DDIT4 (DNA damage inducible transcript 4)
- EPHX1 (epoxide hydrolase 1)
- SQLE (squalene epoxidase)
- TMED9 (transmembrane p24 trafficking protein 9)
- PLOD2 (procollagen-lysine,2-oxoglutarate 5-dioxygenase 2)
- IGFBP3 (insulin like growth factor binding protein 3)
- COL5A1 (collagen type V alpha 1 chain)
- IGL (immunoglobulin lambda locus)
- MAL (mal, T cell differentiation protein (MAL blood group))
- TSPAN13 (tetraspanin 13)
- PSPH (phosphoserine phosphatase)
- WT1 (WT1 transcription factor)
- GCLM (glutamate-cysteine ligase modifier subunit)
- TCL1A (TCL1 family AKT coactivator A)
- GSTM3 (glutathione S-transferase mu 3)
- HSPA5 (heat shock protein family A (Hsp70) member 5)
- ANXA6 (annexin A6)
- JCHAIN (joining chain of multimeric IgA and IgM)
- PPP1R3C (protein phosphatase 1 regulatory subunit 3C)
- ENO1 (enolase 1)
- FKBP14 (FKBP prolyl isomerase 14)
- AK4 (adenylate kinase 4)
- FASTKD5 (FASTK mitochondrial RNA regulator 5)
- SRPRB (SRP receptor subunit beta)
- MAGEA3 (MAGE family member A3)
- CFI (complement factor I)
- P4HA2 (prolyl 4-hydroxylase subunit alpha 2)
- PGK1 (phosphoglycerate kinase 1)
- SCARB1 (scavenger receptor class B member 1)
- MT1X (metallothionein 1X)
- AURKA (aurora kinase A)
- XBP1 (X-box binding protein 1)
- C7 (complement C7)
- SCD (stearoyl-CoA desaturase)
- KDELR2 (KDEL endoplasmic reticulum protein retention receptor 2)
- IDI1 (isopentenyl-diphosphate delta isomerase 1)
- MYCBP (MYC binding protein)
- VDAC1 (voltage dependent anion channel 1)
- PTGDS (prostaglandin D2 synthase)
- PHGDH (phosphoglycerate dehydrogenase)
- FDFT1 (farnesyl-diphosphate farnesyltransferase 1)
- EMP3 (epithelial membrane protein 3 (MAM blood group))
- ARF4 (ARF GTPase 4)
- INSIG1 (insulin induced gene 1)
- IGFBP2 (insulin like growth factor binding protein 2)
- TIMM17A (translocase of inner mitochondrial membrane 17A)
- SNX11 (sorting nexin 11)
- MSMO1 (methylsterol monooxygenase 1)
- ITPR1 (inositol 1,4,5-trisphosphate receptor type 1)
- VLDLR (very low density lipoprotein receptor)
- PDIA6 (protein disulfide isomerase family A member 6)
- GPX3 (glutathione peroxidase 3)
